LJP007 PC3 24H-everolimus-0.12
Homo sapiens, Enrichr library LINCS L1000 Chem Pert

Set type: genes differentially expressed after treatment with a drug or compound
Resource: https://clue.io/

Up-regulated or higher (60):
PLK2, PDZK1, CCN2, S100P, KYNU, FOLH1, FUCA1, F5, IGF2BP2, MAOB, JAG1, TM7SF2, G6PD, PDGFRL, CETN2, ENPP2, TMEM230, ATP9A, PDGFC, AMDHD2, TPP1, TXNIP, SRGN, SH3BGRL, TFPI,
BMP7, STC1, DYNLT3, CREBL2, TBX3, CSGALNACT1, TENT5A, IGF2BP3, BHLHE41, CEMIP2, DUSP6, SMPDL3A, ATXN1, LXN, TCTN1, MAN1C1, MAOA, AGR2, IRS1, MSMB, CPVL, LDOC1, MARCKSL1, PECR, HACD1,
MEIS1, CAP2, FEZ2, F13A1, RNASET2, ADGRG6, MGP, PRSS23, RARRES1, SELENOP

Down-regulated or lower (40):
CEACAM5, CASP7, GUSBP3, ENO1, SLCO4A1, NRIP3, EIF5A, NDRG1, S100A9, H4C3, EIF5, SLC7A5, IGKC, SKP2, BNIP3, SFN, GPI, CCND2, PAICS, GUCY1A1, MN1, CEACAM1, EBP, CHI3L1, AP1S2,
HSPD1, AGPAT5, S100A2, PNP, PCLAF, ETS1, FABP5, CRK, TFF3, GINS2, IGL, C1QBP, HNRNPL, MAPKAPK3, BIN1
